# FOXM1

Organism: Homo sapiens
Source: Harmonizome dataset CM4AI KOLF21J CRISPRi Gene Perturbation Atlas
Set type: gene perturbation
Association: gene-gene perturbation associations by differential expression of gene A following perturbation of gene B
Measurement: gene expression by RNA-seq

forkhead box M1. The protein encoded by this gene is a transcriptional activator involved in cell proliferation. The encoded protein is phosphorylated in M phase and regulates the expression of several cell cycle genes, such as cyclin B1 and cyclin D1. Several transcript variants encoding different isoforms have been found for this gene. [provided by RefSeq, Jul 2011] (NCBI Entrez Gene Database, 2305)

Increased expression (278):
LCT, LOC124900192, OTOF, NNMT, CTSO, OR2A14, PROZ, LCN15, TLR3, TBX20, TRIM72, PAX7, BOLL, OR2F1, SHCBP1L, PABPC1L2A, CLUL1, STARD6, LRRD1, ICAM4, LBHD1, KIF1C-AS1, TMEM272, PDE6A, HSD3B1,
CSRP3, INHBA, CCDC116, SERPINA11, PAX6, IGFL3, CCNB3, NDST4, TSGA13, SLC25A41, SH2D6, AADACL4, SPAM1, CD19, EPPIN, SULT1A3, GPR21, ASGR2, TMC2, OR4D9, SP6, MPP4, OIT3, ITIH4, ITIH2,
PRR29, SLC10A5, TPRX1, CAPS, IL2RB, GPR20, MYOM3, SP7, THRSP, POSTN, TPSD1, CRX, FABP12, SOWAHB, PNOC, NAA11, BTBD19, VIT, SMIM36, H1-6, CD300LF, SPI1, FFAR1, FOXN4, ANO3,
OR1C1, PIRT, NHLH1, BDKRB1, HJV, FLACC1, PNMA6F, PRR20G, C17orf113, INSYN1, MINDY4B, LY6L, EZHIP, PEAK3, IHO1, CPHXL, PPDPFL, GCSAM, UGT2B4, MTNR1B, OASL, DDX43, FAM3D, MYH15, HBA2,
WEE2, PDILT, SRL, ZNF582, GJA4, ARL5C, CHRD, F5, SYT15, FOXD4L5, PMP22, BLNK, FAM186B, PRRT4, RNF113B, NHLRC1, SLC22A25, IDO2, GJA3, SUN3, SLC52A1, CRHBP, CCL27, CCL25, KCNK3,
B4GALNT2, ITGAM, GSTA1, GPR62, SLC38A8, IER5L, HSPB9, ZMYND10, LGALS14, TMPPE, TBPL2, ZP1, TCAP, CFH, PLA2G12B, AQP7, FIBIN, TBXA2R, ODF1, ENTPD8, COMP, C2CD4D, ISL1, AGXT2, PSKH2,
FBXO40, CRYBB3, CXCR6, PIP, KAZALD1, GOLGA6A, ARL13A, SPEF1, SAMD9, MUC17, TEX26, LGALS9B, CNGB1, THEM5, TGM6, GPRC5A, SFTA2, STOML3, GOLGA8T, PSTPIP1, APOA5, NR2F1, C22orf31, CCDC70, DCST2,
DBH, TMEM52B, GOLGA8H, GBX2, SNTN, PRAP1, ESPNL, LANCL3, CYP4Z1, DEFB134, NLRP3, RNF223, OR14A16, PLA2G2A, SOST, APOL1, ZDHHC15, PCSK1, DHX33, KCNG2, ECE2, SGCG, RNF125, CD37, AMOT,
USE1, PPP1R3C, FAM50A, LSAMP, CASTOR1, XK, MAP2K4, SLC12A4, LIG4, RASGEF1C, HEBP2, OSBPL3, ZRANB1, RFC4, ECH1, PRPF40B, RPS21, GUCA1A, SYT7, RPA2, KIF13A, SCN4A, OR2A12, GTF3C5, KNL1,
CFAP54, METTL14, CXCL1, PCDHGB7, NEK7, L3MBTL2, USP4, ELN, LYG2, ACP3, PTRH1, PDZD7, EBF4, UPK3B, LYSMD1, PPP2R5C, SAFB2, ZNF12, XRCC4, C11orf65, PAQR8, RCC2, B9D2, TRPC5, PARD3B,
FLCN, HNRNPC, KDM6A, C18orf32, KCNJ14, GPR139, RPL21, SLCO6A1, PIGBOS1, RAB43, LSG1, NHP2, CIRSR, COQ10A, FLYWCH2, CC2D2A, USF1, ZNF324, SEMA6C, PHF1, RPL31, RPAIN, BORA, TRIM6, RPL34,
NYNRIN, EDA, RYR2

Decreased expression (126):
USP27X, IKZF3, BCL6, GHRHR, ADAMTS15, TMT1B, DPEP1, NXPH3, FPR3, PLCXD3, PCDHA6, SCN3B, SMIM22, NEK8, ATP6V0A1, EFCAB9, SCNN1G, AZU1, RBM5, SUSD2, SLC16A8, PEX16, RNF39, CNDP1, GPR78,
IFI27, SPINT4, NEFH, PRR19, ADGRB1, PFN4, GPRASP3, PAPOLB, ACP4, NBPF10, CABCOCO1, TEX29, CD300A, PCDHGA5, RIBC1, SHC4, PDCD10, RHBDF1, HAS2, SHC2, DDX11, PIM1, GNS, SNRNP25, SLC7A6OS,
TMEM50A, TMEM130, DCXR, MITD1, ACSL4, EOLA1, CLDN1, IGSF22, ERP29, NRAS, PNPLA8, VWF, LCN2, NR1D1, TRIM73, CFAP58, TCIRG1, PLAC8, CARMIL3, GFY, PRLR, UBE2K, GAMT, PSMD13, TRIL,
MRPS30, GPR143, FOXM1, PGM2, SLC13A5, CSRNP1, VMA22, MAMSTR, ZBED1, REDIC1, MCM7, EDC4, ZNF215, DNAJC9, ENPP2, ITGAE, SLC25A4, EIF4A3, HMGCR, DCBLD2, ANKRD16, CNOT3, SEC16A, OXCT1, ADM,
RACK1, UBAC2, PDCL, CCDC30, CALB2, SAR1B, FRMD6, RBIS, TMX1, PEBP1, SF3A2, CEP78, DYNC2I2, IQCE, SERPINB1, VASP, CKS1B, GGA1, HROB, NXPH2, DHDDS, MACROH2A2, VARS2, NCOA7, EOGT,
PTPN1
